Gene list: CPC006 HCC515 24H-BRD-K68548958-20.0
Species: Homo sapiens
Database: Enrichr library LINCS L1000 Chem Pert
Set type: genes differentially expressed after treatment with a drug or compound
Resource: https://clue.io/

Up-regulated or higher (44):
ARIH1, APEH, CFH, FAM234B, ADIPOR2, DPM2, C2, NFATC4, HDAC6, ACTG1, ARHGEF17, CLU, APOE, ENSA, FERMT2, ATXN2L, ABI2, ACOX1, LOX, DTNA, CLN5, ALDH3A2, COQ8A, IFT74, FAM149B1,
CCL18, ARID5B, AK2, WASHC3, CEP68, PNLIPRP2, EPHA3, RUSF1, DYRK2, DNAJB4, MIA2, ADAMTS7, PMM2, APOOL, CPD, NPBWR2, AMDHD2, INPP5D, HAVCR1

Down-regulated or lower (128):
ABHD2, WASF3, ASB1, CDKL5, ADGRE3, TFDP1, HROB, APAF1, C7, NGRN, BOP1, CD86, ARHGAP26, GUCY1A2, ACTB, PAFAH1B1, AMD1, ALOX5, AMH, WDR83OS, APOC4, DCAKD, ACTR5, CD84, KIF14,
CENPA, CES3, DEGS1, RETREG2, GPM6A, OXCT1, H2AZ2, CLDN9, H2AC4, CHRNA4, PUM2, RPL39L, ATP6AP2, GABRG2, EGFR, IKBKE, AMBRA1, TIMM17B, ANKLE2, ANKRD27, CRK, HACD3, ACOT13, STAT5B, CACNG1,
EIF4G1, FUT2, ASGR2, ANKRD12, AKT1, ADGRA2, COL4A6, ADCY1, GPATCH3, CDC42EP3, DBN1, MTA1, ALOX12B, MACF1, TRAM2, DAXX, ANKHD1, CNOT4, ASTN1, ARL1, CDC14A, FGF18, PRKCD, GK, RPN1,
ATP8B4, FUBP1, GFI1B, FRAT1, GMPR2, GUCA2B, CDK10, C2CD2, BTN3A1, PPIA, ATP5MJ, CDC16, ARHGDIB, H2BC5, EED, ZC2HC1C, NENF, LSR, SACK1E, ARMC8, IL1B, GNB3, LRRC41, CDH18, BCL6,
FGFR2, CDKN2D, ELMO1, COA1, KHDC4, PTPRC, HNRNPC, ATP6V0A1, ALOX12, ASNS, TOMM34, FXYD3, H2AC8, COX5B, FOLH1, GPX7, ADAM5, GPLD1, CD47, ARSB, TGFBR2, COL5A1, APPBP2, FRAT2, GAS7,
PPP1R13B, CDKL3, H2AC6
